# Ketorolac-48 mg/kg in Water-Rat-Liver-1d

Organism: Rattus norvegicus
Source: Enrichr library DrugMatrix
Set type: genes differentially expressed in rat or human cells and tissues after a compound
Resource: https://ntp.niehs.nih.gov/drugmatrix/

Up-regulated or higher (276):
A2m, Aadat, Abcb11, Abcc6, Acaa1b, Acly, Acss2, Afg3l2, Akap17a, Akr1a1, Akr7a3, Alad, Aldh3a2, Aldh6a1, Amfr, Ammecr1l, Ang, Ankrd13c, Aox1, Apoa1, Apoa2, Apoc1, Apoe, Arap1, Asgr2,
Atp5f1a, Atp5f1c, Azgp1, Baz1b, Bri3, C2, C3, Ca3, Cars1, Cavin3, Ccl6, Cd14, Cd74, Cdh1, Cdip1, Cdv3l1, Cert1, Chac1, Cideb, Clta, Clu, Cmtr1, Cops4, Cops6, Copz1,
Cp, Cpt1a, Ctsh, Cul3, Cxcl12, Cxxc5, Cyb5a, Cyp1a2, Cyp2a2, Cyp2c6, Cyp2e1, Cyp4f6, Cyp51, Cyp7a1, Ddc, Decr1, Diaph1, Ece1, Eci3, Eef2, Ei24, Eif3h, Emc3, Etfb, F10,
Faap24, Fabp1, Fabp7, Fads1, Fads2, Fam120a, Fam20c, Fasn, Fbxo9, Fbxw5, Fetub, Fgfr2, Fmo1, Fndc3a, Fth1, Furin, G0s2, G6pc1, Gars1, Gbe1, Gcgr, Gclm, Glul, Glyatl2, Gnb1,
Gne, Grhpr, Gspt1, Gstt3, Gucy1b2, Haao, Hand1, Hmga2, Hmgn1, Hnrnpm, Hp, Hprt1, Hrc, Hrg, Hsd17b2, Ibsp, Id2, Il4r, Ip6k1, Irak1, Itih3, Jade1, Kank1, Kctd6, Kdelr1,
Khk, Kmo, Lamp1, Larp4b, Lgals8, LOC100125365, Lrp1, Luc7l2, Man1a1, Marchf6, Med1, Mfn2, Mgat4b, Mif, Mpnd, Mpp1, Mrpl30, Mrps16, Mrps35, Msmo1, Mtarc1, Mtarc2, Mvd, Mvk, Mxd4,
Napa, Ndufa3, Ndufa5, Ndufb10, Nfe2l2, Nfib, Nipsnap3a, Nisch, Nit1, Nlgn2, Nomo1, Nop53, Nr0b2, Nr1h4, Nrep, Nsdhl, Nsmaf, Ntmt1, Nupr1, Oaf, Os9, Pacc1, Pah, Papss2, Pcbp1,
Pck1, Pecr, Pitpnb, Pklr, Plpp3, Pon1, Popdc2, Ppp1r3c, Prkd3, Proc, Prodh2, Prph, Psat1, Psmb4, Psmd2, Psme2, Psme4, Pts, Pxmp2, Pyroxd2, Rbbp6, Rbbp7, Rbis, Rbm10, Rbm8a,
Rbpms2, Reep6, Retsat, Rfc1, Rhot1, Rmnd5a, Rnase4, Rnf10, Rnf128, Rnf19a, Rpl12, Rpl23, Rpl32, Rpl39, Rps15, Rps3a, Rps6, Rps8, RT1-Da, Scp2, Sdc2, Sdhb, Septin9, Serping1, Sert1,
Sf3b2, Sft2d2, Shb, Slc19a2, Slc22a1, Slc22a18, Slc25a25, Slco2b1, Smad5, Smap2, Smpd1, Son, Sorbs1, Sparc, Sptbn1, Srrm2, Stac3, Stat2, Stbd1, Sts, Stt3b, Syvn1, Tacr1, Tcp1, Tln1,
Tm9sf2, Tmem150a, Tmem176a, Tpt1, Trak1, Trappc13, Tsku, Tst, Uba2, Ubl3, UGT1A6, Upb1, Uqcrh, Uso1, Usp38, Vegfa, Vtn, Wbp2, Xpo7, Xylb, Yars1, Ythdf1, Ywhag, Zeb1, Zfand6,
Zfp36l1

Down-regulated or lower (324):
Aadac, Abhd14b, Abhd8, Abi1, Acadm, Acat1, Acox2, Acsl1, Acsl3, Acta2, Adh1c, Adhfe1, Adi1, Adipor2, Adora3, Adtrp, Agpat2, Ahcy, Akr1c14, Akr1d1, Akt1, Alb, Anp32a, Anpep, Arf5,
Asic3, Atp5mc1, Atp5mc2, Atp5mc3, Atp5mf, Atp5pb, Atp5po, Baat, Babam2, Banf1, Bckdhb, Bet1, Bkgd, Bmal1, Bsg, Btf3, Bzw1, C18h18orf32, C1h11orf58, C1qa, C4bpa, C4bpb, C5h1orf210, C5l1, Calm2,
Canx, Cbr4, Cbs, Ccdc126, Cd1d1, Cd302, Cd63, Cdc42, Cdo1, Ceacam9, Cept1, Ces1c, CES5, Cfi, Churc1, Cisd1, Clcn1, Clec4f, Clpx, Cmbl, Cmpk1, Comt, Cops9, Cox5a, Creg1,
Crem, Crot, Csrp1, Cth, Ctsc, Cycs, Cyp2c11, Cyp2c22, Cyp3a23-3a1, Dctpp1, Dcxr, Dio1, Dmgdh, Dnajb9, Dnajc24, Uox, Dpyd, Dpys, Dstn, Dus1l, Dusp11, Ebp, Echdc2, Echs1, Enpp2,
Ephx1, Fah, Fcna, Fgb, Fkbp1a, Fmo3, Ftcd, G3bp2, Gabarap, Gamt, Gc, Gchfr, Gda, Gdi2, Ghdc, Gjb1, Gk, Gldc, Gnmt, Gnpnat1, Golga7, Gstm1, Gsta3, Hacd2, Hacl1, Hal,
Hao2, Havcr1, Hebp1, Hibadh, Hikeshi, Hsbp1, Hsd17b12, Hsd17b6, Hsd3b7, Hspa8, Hspb8, Hspe1, Icam1, Il1rap, Insig2, Isca2, Itih4, Itm2c, Ivns1abp, Kansl1l, Katnbl1, Kcna2, Kdm5b, Pnp, Kynu,
Lamp2, Lcat, Ldha, Ldhal1, Lias, Litaf, LOC120101643, LOC498277, Ltap1, Magt1, Manf, Maob, Map2k5, Mbl1, Mcee, Mdh2, Mgst1, Mpc1, Mpst, Mrpl15, Mrpl17, Mrpl18, Mrps23, Mrps24, Mrps33,
Mrps5, Mtch2, Mtpn, Myo1b, Nae1, Naxe, Ndfip1, Ndufb11, Ndufb8, Nedd8, Nek7, Nfatc4, Nipsnap1, Nit2, Nnt, Npm1, Nqo1, Nudt4, Orm1, Ostf1, Otc, P4hb, Pabir1, Pbld1, Pccb,
Pdcd6ip, Pdia4, Pdia5, Pfdn1, Pfdn5, Pgam1, Pgap6, Pgk1, Pgrmc1, Phb2, Plau, Plg, Pnrc1, Pnrc2, Polg2, Pon2, Ppa1, Ppif, Ppm1b, Ppp1cc, Ppp2r1b, Prdx1, Prdx2, Prdx4, Psma1,
Psma5, Psma6, Psmb2, Psmb7, Psme1, Pttg1ip, Rab38, Rab5if, Rack1, Rarres2, Rbp1, Rcbtb2, Rida, Rnf5, Rpl10a, Rpl18, Rpl6, Rps10, Rps11, Rps17, Rpsa, Rrp7a, S100a16, Sar1b, Sccpdh,
Sdhd, Sec11a, Sec11c, Sec22b, Selenof, Selenop, Selenow, Serp1, Serpina3c, Serpina3n, Serpind1, Serpini2, Shmt2, Sigmar1, Slc10a1, Slc16a1, Slc25a20, Slc25a3, Slc27a2, Slc2a2, Slc38a4, Slco1a1, Smim14, Snw1, Snx3,
Sod1, Sod2, Spp2, Ssr2, Ssr3, Sub1, Suclg1, Sult1a1, SULT1C1, Sult1e1, Sult2a1, Tbca, Tfrc, Timm10, Timm13, Timm23, Timm8a1, Tln2, Tm4sf4, Tmbim6, Tmed2, Tmem14c, Tmem205, Tmem223, Tmem256,
Tmem50a, Tprg1l, Tram1, Tsc22d1, Tspan12, Ttn, Tuba1b, Txn1, Txndc12, Txnip, Ube2b, Ugt2b15, Uqcc2, Uqcrc2, Urah, Vamp4, Vkorc1, Vmp1, Vps25, Vps29, Vps51, Zfyve21, Znrf1
